BRD-A15079084_phorbol-12-myristate-13-acetate (PMA)_SNU1040_6.0_h_10.0_um
Homo sapiens, Harmonizome dataset LINCS L1000 CMAP Signatures of Differentially Expressed Genes for Small Molecules

Set type: small molecule perturbation
Association: gene-small molecule associations by differential expression of gene following small molecule perturbation
Measurement: gene expression by L1000 assay

Increased expression (113):
1060P11.3, ALDOB, AQP3, ARHGEF2, ASPN, BCL2A1, BIRC3, BMP2, CCL2, CCL20, CCNG2, CD9, CEMIP, CHI3L1, CHIC2, COL10A1, CRISPLD2, CTSB, CTSK, CXCL1, CXCL2, CXCL3, CXCL5, CXCL6, CXCL8,
DHRS7, DNAJB9, DRAM1, DUSP5, DUSP6, FAP, FBP1, G0S2, GPR137B, GPRC5A, GREM1, GRN, GSN, HBEGF, HMGA2, HMOX1, ICAM1, IL11, IL1A, IL1B, IL32, IL6, INHBA, ISG20, ITGAV,
KCNK1, KLF4, KRT14, KRT6B, LAMB3, LAMC2, LIF, LY96, MAN1A1, MAP4K4, MGAM, MICAL2, MMP1, MMP11, MMP3, MSLN, NDRG1, NPC1, NRIP1, OSBPL1A, OSBPL8, PDLIM4, PDZK1IP1, PHLDA1, PLAT,
PLAU, PLAUR, PRKCD, PTGS2, PTX3, PXDN, RALA, RELB, RGS2, RGS4, RIPK2, RRAGD, S100A12, SCPEP1, SDC4, SDCBP, SELE, SLC31A2, SMAD3, SOD2, SPOCK1, SQOR, SRI, STC1, STC2,
SULF1, TM4SF1, TNFAIP2, TNFAIP3, TNFAIP6, TNIP1, UFM1, UPP1, VCAM1, VEGFA, VGLL4, VPS28, ZC3H12A

Decreased expression (50):
C7 COL3A1 RAE1 CALD1 BEX1 ID1 HEXIM1 NFATC3 MEIS2 LGR5 DKK1 VWF HSPB8 GCLC MATN2 ST6GAL1 LAMP5 PTPN13 KIF20A TSPYL1 SORBS1 FLRT2 DLGAP5 FILIP1L CD164
EMX2 PSIP1 MYC CPE TWIST1 FGFR3 COL1A2 NOLC1 YME1L1 CCNA2 PLAC8 GRWD1 AURKA B3GNT1 RUNX3 RAD51C EHBP1 PNN PIK3C2B SRC RBP1 HSPA1A DAPK1 CES1 UPK1B
